Organism: Homo sapiens
Source: Harmonizome dataset LINCS L1000 CMAP CRISPR Knockout Consensus Signatures
Set type: gene perturbation
Association: gene-gene associations by differential expression of gene A following perturbation of gene B
Measurement: gene expression by L1000 assay

Increased expression (250):
COL11A1, LYPD1, CYP4B1, LDOC1, COCH, AUTS2, DACH1, RGS4, PKIA, MSLN, ADIRF, GREM1, TACSTD2, CADM1, DDIT3, CDH1, TSPYL5, COL16A1, LAMP5, IKZF1, GULP1, SVIL, ACP3, STAP2, CCN2,
SGCE, SC5D, ZNF185, EFNB2, STK26, S100A2, DMTF1, PXDN, RRAGD, SLC25A14, CCNF, ID4, SLIT2, FLRT3, CRISPLD2, PENK, AEBP1, LAMC1, GSTM3, HGF, PHTF2, BBOX1, SPRY2, PDGFRA, HSPA1A,
IFI6, KRT14, KRT19, PDGFRL, PIK3CD, PUF60, LYST, ZFPM2, NHS, BST2, GCH1, MATN2, CTSK, PBX3, PPP3CA, TBX3, KLK5, FRY, PCP4, IDS, NSDHL, SORT1, NPY, FAM111A, CDH2,
ARHGAP29, CLU, MSRB2, TMX4, MAGED1, LOXL2, ZC2HC1A, IL7R, PDLIM3, PTN, RORA, HOXD3, PLAAT3, NXN, UCHL1, DHRS2, CLGN, MAST4, NPTX2, MELK, PPP1R13B, SULF1, CSRP2, RAI2, THBS2,
HSPB8, JUP, NPIPB3, PLAT, MICA, JAM3, C7, RADX, STC2, NCALD, FZD7, GPX7, EDNRA, BCHE, MEIS2, CDC42EP3, DSP, UTP14A, PRKD1, TYRP1, INHBA, KLK3, COL10A1, EMP2, DACT1,
KCNE4, GATA6, DOK5, FBXO9, DLX2, HERC5, IRF7, TNFSF4, KLK7, G3BP1, UPK3A, FAM13B, ELF4, DNAJC15, DNAJA3, PDZRN3, ALDH1A3, LRRC17, SMAD6, YTHDF1, MGP, TRIM29, ELOVL4, TLE4, GOLGA8A,
ENC1, GSPT2, TM4SF1, KLF5, ZNF91, ASNS, ADGRL2, DCN, ADAMTS1, QPRT, FOLR1, NSG1, WT1, IFI27, MX1, FGF13, FZD2, ECHDC2, AZGP1, NID2, NAV3, KRT23, FBXO34, BGN, MLF1,
FOXC1, PEG10, C21orf91, ZMYM2, COMP, AOPEP, MAMLD1, GSK3B, SMURF2, SCUBE2, IL6R, ADD3, IFI44L, MOSPD1, TAGLN, TENM4, VCAM1, CDH6, VPREB1, CXCL12, SPARC, RXYLT1, CCNA2, COLEC11, PSMC3IP,
DKK3, SERPINB8, SOX9, FBXO21, SLC1A1, CEBPA, WASHC4, CHMP6, MTF2, ASAH1, INAVA, IL13RA1, WASL, XAF1, WBP1L, RCOR3, EHD3, THY1, CRIP1, MAP2, ACAN, SCPEP1, STEAP1, SYNE1, RGS1,
ACAT2, ATF3, KRABD4, GMPR, LDLRAD4, SOS2, LMCD1, GAS1, FGFR1, COL9A3, GPM6B, BAZ2B, LAPTM4B, LY6E, STYXL1, OSBPL8, CEP350, NT5C2, RALGAPA1, XPNPEP1, CCL20, DDR2, PDLIM5, STK10, LUM

Decreased expression (249):
ALDH1A1, SELENOP, RGCC, TFF3, TFF1, RNASE1, ZNF589, PLTP, GRB7, CA12, SLC16A1, GOLM1, CAV1, COL15A1, SIRT3, CARMIL1, GLUL, ITGA6, VWF, CD209, MSX1, RGS10, TXNIP, REG3A, TXNDC9,
DUT, CNTN1, SEC62, AKR1C3, COQ8A, MAOA, GALNT12, MARCKS, MAP7, CIAO3, COPS7A, CPS1, NLGN4X, YWHAH, NHERF1, ORC1, LMAN1, TXNL4B, TMEM158, CLCA1, ACTB, RAD23B, C3, REG1A, AKR1B10,
GABRP, DHRS9, UAP1, ADM, PLA2G2A, A2M, SCD5, SCARB1, GRIA2, LRRC59, ANXA4, SPARCL1, CD151, ALDH3A1, FZD5, S100A9, IFITM1, MUC2, ARNT2, RBM8A, MZT2A, SLC39A8, MUC5B, PYGL, FGB,
F3, STEAP3, LTF, TUBB2A, ABHD6, CD14, CD163, ACKR3, DSG3, TPD52L1, FMO5, VAV3, MS4A4A, SERPINB9, HPGDS, ADAM28, EIF1AY, LEFTY1, PRKCB, IMPA2, NCAN, HCLS1, PPBP, MEX3D, CYP2B6,
LITAF, NDFIP1, C1QA, PITX1, RSL24D1, NRN1, ADH1C, PRDX4, MTUS1, PIGR, PODXL, MED22, CD38, NT5DC2, CD27, LYZ, PTPRZ1, EXOC5, USH1C, COL4A2, SDC2, DEFA6, CEACAM5, RPIA, FPR3,
STOM, SLC25A1, MAP2K6, FAM3C, MAT2A, SLC39A14, AKAP7, SKP2, CCL8, EIF5B, PAQR6, PTHLH, CXCL5, SLC1A3, GPA33, SERPINB3, FCGBP, SPINK4, RB1, CTNNA2, SLC2A5, MGLL, TUBB3, DEFA5, POU2AF1,
SLC5A6, LGALS4, OPHN1, SCD, LYVE1, CPOX, DHDDS, ISCA1, TNC, PRPF31, UBXN7, FKBP4, HLA-B, SI, CFTR, IL32, SPTBN1, FABP4, TAOK3, GPRC5B, CTNNAL1, SLC6A6, CADPS2, GYPC, S100A8,
SH3GL3, PBX1, ADAM15, MYCN, PREB, REG1B, CLEC2B, GRWD1, SAMM50, ECI2, TGM2, DLEU1, MPDU1, CREB3L1, UXT, DAB2, IL1R2, TMEM132A, GCNT3, SUB1, MAN2A1, IVNS1ABP, DNAJC12, NLRP2, KDELR1,
SEPTIN4, CIT, GFAP, TFCP2L1, SLC22A5, CXCL8, PARVB, P4HB, BAALC, SRI, BTBD3, EHHADH, TMOD3, RARRES1, PGC, CRK, C1QB, CLEC5A, METRN, TPD52, ATP8B4, IPO5, ZNF395, L1TD1, HACD3,
SERPINA3, DLK1, AP2A2, SCGB1A1, SERPINB1, HPX, VSIG4, TXN, RNH1, SGPP1, CAPNS1, TMEM259, SRGN, ABLIM1, CAMP, CCL13, PLPP3, INSM1, GSTP1, RPS17, IGFBP1, DHRS3, ARHGDIB, OLFM1

Gene set: GOT1
glutamic-oxaloacetic transaminase 1, soluble. Glutamic-oxaloacetic transaminase is a pyridoxal phosphate-dependent enzyme which exists in cytoplasmic and mitochondrial forms, GOT1 and GOT2, respectively. GOT plays a role in amino acid metabolism and the urea and tricarboxylic acid cycles. The two enzymes are homodimeric and show close homology. [provided by RefSeq, Jul 2008] (NCBI Entrez Gene Database, 2805)
Link: https://ncbi.nlm.nih.gov/gene/2805
